Gene list: 7d FT
Species: Rattus norvegicus
Database: Enrichr library TG GATES 2020
Set type: genes differentially expressed in rat or human cells and tissues after a compound
Resource: https://toxico.nibiohn.go.jp/english/

Genes (520):
4933427D14Rikl, Abcb1a, Abcc2, Abcc3, Abcc4, Abcc6, Abhd11, Abhd2, Abhd4, Abhd5, Acat2, Dap, Aco1, Acsl4, Acsm2, Acsm3, Acsm5, Acyp2, Adh1c, Adh4, Adprm, Adrm1, Afg2b, Afg3l2, Afm,
Agfg1, Agmat, Agmo, Agxt, Ahsa1, Aifm2, AK3L2-PS, Ak4, Akip1, Akr1b15, Akr1b7, Akr1c14, Akr1c3, Akr1d1, Akr7a3, AKR7A5, Alas1, Aldh1a1, Aldh1b1, Angel2, Ano7, Anxa7, Ap1s2, Apex1, Api5,
Aplnr, Apoa4, Apon, Aqp7, Por, Arpp19, As3mt, Asb13, Asns, Asrgl1, Atad3a, Atf5, Atp5if1, Atp6v1g1, Avpi1, Axin2, B2m, Bbox1, Bche, Bdh2, Bhlhe40, Bmf, Bnip3, Bud23, C1qa,
C1qc, C5h1orf50, Ca2, Ca3, Cacybp, Calr3, Capg, Caprin1, Cavin3, Cc2d1b, Ccl5, Ccl6, Ccng1, Ccnl2, Cct2, Cct6a, Cd14, Cd163, Cd276, Cd38, Cd53, Cd5l, Cd68, Cd74, Cdc50b,
Cdh17, Cdt1, Cebpb, Cemip, Cep170, Chd1l, Chek1, Chmp4c, Chordc1, Chsy1, Cidea, Cisd2, Cited2, Cldn25, Clec4a3, Clip2, Cmss1, Cnn3, Col18a1, Col1a1, Col1a2, Comtd1, Cpsf6, Cpt1a, Cpt2,
Creg1, Crem, Crybg2, Cryl1, Crym, Csf1r, Csrp1, Csrp2, Ctf1, Ctla2a, Ctps1, Ctr9, Cux2, Cxadr, Cybb, Cyfip2, Cyp1a1, Cyp1a2, Cyp2d4, Cyp2j4, Cyp3a18, Cyp3a23-3a1, Cyp3a9, Cystm1, Ddx21,
Dhrs7, Dimt1, Dlgap1, Dnm1l, Dpt, Dsc2, Dsg2, Dusp6, Egr1, Eif2a, EIF3J1, Eif4e3, Eloa, Elovl6, Emc1, Entpd5, Epb41, Ephx1, Eri2, Evi2b, Extl1, Fabp7, Fbxo30, Fbxo46, Fcer1g,
Fcgr3a, Fcna, Fermt3, Fgf1, Fggy, Fgl1, Fgl2, Fkbp8, Flii, Fmo5, Foxh1, Fyb1, Gart, Gas5, Gask1b, Gckr, Gclc, Gclm, Gdf15, Ggt1, Ghitm, Gimap4, Glrx2, Glyatl2, GM20498,
Gmpr2, Gna12, Gnmt, Gpld1, Gsn, Gsr, Gss, Gstm1, Gsta3, Gstm2, Gsta4, Gstm3, Gstm4, Gstm7, Gstt1, Gstt3, Gtf2f1, Gtf2h1, Gulo, Gzma, H1f0, Hacl1, Hao2, Hdgf, Hibch, Hmgcr, Hnrnpa1,
Hnrnpdl, Hprt1, Hsd11b1, Hsd11b2, Hsd17b2, Hsd3b7, Hsf2, Hsp90ab1, Hspb8, Hsph1, Htatip2, Hyal3, Idi1, Ifi27l2a, Ifnar2, Ifrd1, Igll2, Igsf6, Il17ra, Inhba, Inhbe, Inmt, Insig2, Ipo11, Ipo5,
Irs3, Itgal, Itgb2, Itsn2, Jam2, Jpt1, Kif26b, Klf3, Krt10, Krt87, Kxd1, Kynu, L3hypdh, Lactb2, Lama3, Lancl1, Laptm5, Lcmt1, Lcn2, Lcp1, Ldhd, Lect2, Lgals1, Lgals8, Lipa,
LOC100365089, LOC100910973, LOC100911030, LOC100912449, LOC501038, Lox, Lrrc51, Lrtm2, Manba, Map4k4, Mbnl2, Mcm4, Mcm6, Mcrip2, Mdm2, Me1, Mettl22, Mgat4b, Mgme1, Mgst2, Mix23, Mlec, Mlh1, Mmp15, Mmp2,
Mphosph8, Mrpl49, Mrps18b, Mrps2, Ms4a6a, Msi2, Mtap, Mup4l1, MUP8, Mybl1, Myocd, Naa15, Nampt, Nap1l1, Napsa, Ndufaf4, Nectin3, Neu2, Nfkbiz, Nif3l1, Nifk, Noc2l, Nolc1, Nox4, Npas2,
Nploc4, Nqo1, Nrbp2, Nrep, Nrg1, Nsun2, Nt5e, Nucb2, Nup62, Nup85, Nupr1, Nus1, Obp3, Ola1, Olr59, Omd, Pabpc4, Pafah1b2, Paqr9, Pdcl3, Pelo, Perp, Pgam5, Pgp, Phf6,
Phgdh, Pi4k2b, Pik3c2g, Pip4p2, Pklr, Pla2g12a, Plaat3, Pld1, Plin3, Plvap, Pmm1, Pno1, Pnpt1, Polr1b, Polr3g, Ppil3, Ppp2r1b, Ppp2r5e, Prdm5, Prdx6-ps2, Prkcb, Prlr, Prodh1, Psat1, Psma1,
Psma2, Psma4, Psma5, Psmc5, Psmd12, Psmd14, Psmd4, Psmg3, Pspc1, Ptger3, Ptgfrn, Ptgr1, Ptprf, R3hdm2, Rac2, Rangap1, Rangrf, Raph1, Rasgef1b, Rb1, Rbbp8, Rbm39, Rbm48, Rcan2, Reep6,
Retreg1, Rexo2, Rhbdf1, Rimoc1, Rnase4, Rogdi, Rprm, Rras, RT1-Ba, RT1-Da, RT1-S3, Rtn4ip1, Rtn4rl1, Rxrg, S100a6, Selenbp1, Selenow, Sephs2, Setd4, Sez6, Sgk1, Sik2, Slbp, Slc13a3, Slc13a4,
Slc15a3, Slc17a1, Slc17a3, Slc22a30, Slc22a7, Slc22a8, Slc29a1, Slc35e3, Slc38a3, Slc48a1, Slc6a6, Slc6a9, Slc7a5, Slc7a7, Slco1a4, Slco1a6, Smpd3, Snrpd3, Snx10, Sorl1, Spart, Spink1, Sqstm1, Srxn1, St13,
St6galnac3, St6galnac4, Stac3, Stip1, Sult1c3, Sult2a6, Synj2, Tardbp, Tbl3, Tenm2, Tfrc, Tgm1, Thnsl1, Thop1, Thumpd1, Timcc, Tm2d1, Tm2d3, Tm7sf2, Tmem184c, Tmem252, Tmem41a, Tmem97, Tom1l2, Tomm70,
Trib3, Trim2, Trim24, Trim36, Trim37, Tsc22d1, Tsku, Tsr1, Tstd3, Ttc32, Tubb4b, Tusc3, Txn1, Txnrd1, Tyrobp, Ubfd1, Ucp2, Ugdh, Uggt1, Ugp2, Ugt2a1, Ugt2b1, Ugt2b34, Ugt2b34l1, Ugt2b7,
Usp14, Utp25, Vim, Wnk1, Xpnpep3, Xpo1, Xpo4, Xpot, Yars2, Ypel3, Ywhag, Zdhhc2, Zdhhc23, Zfand2a, Zfp367, Zfp697, Zpr1, Zwint
